Organism: Homo sapiens
Source: Enrichr library RummaGEO DrugPerturbations 2025
Set type: genes differentially expressed after treatment with a drug or compound
Resource: https://rummageo.com/

Up-regulated or higher (396):
PIH1D1, CD55, PMEPA1, CYP1B1, PRKG1, ARHGAP12, INF2, VAPB, RASSF1, SNX24, TMEM260, ATL3, TSHZ3, SPECC1, ILKAP, PAAF1, SFXN3, CCNDBP1, ITGA7, EZR, AHCYL1, ADAMTSL5, EPS8L2, ARRDC2, IFI27L2,
USP36, ARHGEF2, IRF3, PMS2, ASAP3, SMCHD1, NKD1, MEN1, SEMA4C, ELOVL7, FLRT2, CTAG2, HRNR, TMBIM1, WDR83, CNOT12, BICC1, LZTR1, CRCP, MLLT6, MRRF, RAD51D, RASA2, DKK2, PTPRE,
KCTD12, CYTH1, DMTN, TRPV4, MAN2A1, SETDB2, PUS1, UBR2, OPTN, IFI27, TM4SF1, ISG20, UGT8, LLGL2, S100A6, DNAJC25, LHFPL6, ALG5, SGPL1, CTDSP2, CDKN2B, SLC35D4, NLGN4Y, DAB2, RASEF,
PRPSAP1, SATB2, MMP12, RTCA, VPS8, SLC22A15, SESTD1, EHBP1L1, TUBA1A, NPC1, RAB33A, UNK, GLYCTK, SCYL1, GSTO2, MEST, STARD10, SLC7A11, NBPF12, OGFRL1, NIPAL3, AXL, TASOR, NRP1, KLHDC4,
PPM1L, HLA-E, TGFBI, BEST1, PARVA, H3-3B, CYB5R2, ATP5PD, SELENOW, FNDC3A, ARHGAP10, USP19, CSGALNACT2, LETMD1, THOC5, COG3, LRIG2, LRRC56, CPEB2, TSPAN15, USP25, TCIRG1, LGALS8, MAN1B1, TEX10,
MTAP, EVI5, SLC16A6, WDR37, BTG1, DCBLD2, YPEL4, SORBS1, SLC16A7, HPS5, CREM, TTL, PAWR, SPOCD1, GOLGA7B, NPC2, TSPYL1, SLC15A4, ARMC7, RFFL, TCF12, NEDD4L, MYCBP2, OPHN1, DMPK,
NPEPPS, SLC8B1, ALPK1, PANK4, MOB3C, DKK1, CAPN5, TMEM94, ITGA5, STX2, AIFM2, PCNX2, RETREG1, ORMDL3, PLOD3, EDIL3, MGLL, MCM9, MED10, TJP1, RAB6A, CAMTA2, MAP3K5, EYA4, PRKRIP1,
FYN, RELCH, CORO1C, MOCOS, PRDM4, MAFK, ZNF561, MICU2, CTNND2, FOSL1, ERMARD, VDR, UBE2J2, NAA16, PDE10A, MLLT10, PLEKHG4, TIMP3, MAP7, KCTD7, NR4A2, DSG2, SMURF1, KMT2E, RAB35,
HMGXB4, CRIM1, WIPI1, GPAT4, FBH1, MIGA1, SLC2A13, SLC35F2, METTL23, SMG9, EMSY, WHAMM, APLF, KCNAB2, PIGN, SLC9D1, C1QTNF3, TPCN1, CD109, ARAP2, SNAPC4, MRPS2, UBR1, FSD1L, CACNB1,
PANK2, ANKLE2, TTC39C, DRAP1, CRELD1, UNC13D, DAGLB, UBXN2B, NHSL1, RNF169, TUG1, AGO4, MYL12B, ZDHHC11B, ARHGAP24, MTMR6, ZC3H6, TNFAIP1, SH3BGRL3, C3orf85, THAP3, BCL7A, RAP1GAP2, NBPF10, ITGB1BP1,
STARD13, VWA8, JAG1, TSC22D1, MTRR, FOXO1, HTATIP2, TBX19, SLC5A4, NBEA, EVI2B, MTURN, ZNF280D, FGFRL1, SLAIN1, WASF3, FRMD8, TIMP2, PKIA, ECM1, TBC1D19, HECW1, PGGHG, NAT9, FBXL4,
MVP, HECA, PPP1R26, CARS2, XYLB, TOR1B, SFT2D2, LYPD1, TXNL4B, PTBP2, CHFR, SLC25A20, MBD4, SPATA13, CHURC1-FNTB, ZCCHC2, BANP, ACD, INVS, RPL23, TEPSIN, RPS13, TBC1D3D, ATP6V0D2, LTBP4,
DNAJC6, GRB2, QARS1, NIPA1, TGIF1, VAPA, NARS2, TBC1D3L, KLF6, LONRF3, FBXO32, SHISA2, PM20D1, KIF3C, AGO3, SATB1, ANK3, INPPL1, POMT2, GABRB3, PTPRH, HAUS2, OLFML2A, LRRC37B, GPRC5A,
JMJD6, MFSD6, ARIH2, PERP, CDK19, EN2, DUSP8, GNG11, AKIP1, ZBTB38, CCDC50, COMMD3-BMI1, DIS3L2, AP4E1, GGA3, GPATCH8, SPRING1, ST6GALNAC2, HELB, ADGRE5, RASD2, CELF2, PPP1R15A, UVRAG, CTSB,
ACTN2, TLE4, STIM1, AFTPH, SLC6A15, ZNF276, OCA2, MSRB3, USP6NL, PIP4K2B, LACTB, ITPRIP, TOB1, YWHAH, KDSR, SRD5A1, COG1, ABCA5, LFNG, TACC1, NFIB, PKN1, SNCA, MRAS, ITGB8,
METRNL, MAPK4, TRPM7, ABTB1, CRTC3, NBPF3, INPP5K, SEL1L, METTL2A, STX1A, CLDN15, ADGRG6, IP6K1, GTF2H1, TPGS1, BRD4, ZMYM5, MIF4GD, GIT2, EVC2, GUF1

Down-regulated or lower (534):
CLEC4F AEBP1 CERT1 PLCB4 BAALC FSD1 GCSH METTL9 MIA NEUROG2 HMGCR PTP4A3 SAR1B ABCC5 FAH CCNF ITGA9 WDR4 B4GALT5 MCAM SLC7A8 TXLNA RGS12 XPC FANCD2
LIMD1 SPARC B4GAT1 PLCG1 PIR CTSO THOP1 TMEM164 RBM10 FZR1 PIMREG CABLES2 TENT5B SH3PXD2A ZMAT3 DNMT3A CYP51A1 ASMTL TMCC2 TGM2 PHTF2 GMPR SRFBP1 TCF19 PTPRU
CPM DIRAS1 PRPF19 F2R SDC4 ZWILCH TLX3 LOXL3 NCAM1 MYO1D DNASE2B GJB1 CNTNAP3C INSIG1 CRABP1 FKBP4 CPVL FBLN1 LGI3 NIPAL2 IPO8 S100A1 TC2N SACK1D ZCCHC3
EVA1A SYNM PCSK6 GIPC3 LAPTM4B RCAN2 NPAT ANKS1A NFKBIA PROC AK2 LDHB SEPTIN8 RNASEH2A TDRD10 MYO1B FBXO45 RRBP1 EPHB4 SDC1 HLA-DRB4 ETNK1 MED21 TRPC4AP CLU
KCNJ12 C2CD2 HAPLN1 DPP3 ARHGAP42 PINX1 ETNK2 GDF15 C11orf24 MRPS18B RHPN1 EDA2R ALDH1A1 MPZ SCAMP4 EPHX1 PRRX1 CD74 ALDH7A1 EPHA2 RRM2 ZNF558 DLC1 PWP2 WWC3
CSNK1A1 SLC29A2 JARID2 ARVCF MDM2 CHCHD6 SCD CTPS1 HADH CEACAM1 CLIP3 WWTR1 LDLR HNRNPK PTK7 POGLUT2 JUP GNAS TSPAN9 QPRT ID3 CD99 TMEM106C UBTD2 PDK3
SFRP1 CDPF1 SCIN HNRNPAB FZD10 HAS2 MLF2 TRAF4 GALM TGFBR1 SERBP1 EI24 PEX6 COL6A2 PCNA PCDHGC3 E2F1 ALDH1A3 GPR143 CYB5B HEY1 TSPYL5 PTAR1 DHFR ZNF827
MAP7D2 SEPTIN6 DCXR VPS45 DNM1L NCAPD2 MRPL51 H1-0 FAM89A TUB TUBA8 SCAF4 SNRPA PLK1 IDH2 PRDM7 EPB41L1 PTTG1 SLC27A3 STK32A C21orf58 RTN4RL1 HMGN2 ASAP1 ZNF518B
CCS SPTBN2 CYTL1 H2BC12 TUBGCP6 DACT1 TRAPPC10 SYNGR1 HTRA1 MFGE8 CORIN XPO6 TGIF2 KIF26A RBBP7 PLAT IDH1 SQLE XTBD1 SRD5A3 IGFBP3 GM2A ANKRD46 MSMO1 DLL3
CST1 WLS MRPL37 SYNPO DTWD2 GRAMD4 ISYNA1 PRMT7 MRPS6 HOXB6 LRRC4B TMEM97 KIFC1 BCAN PYCARD MYL9 FDPS TBCD ID2 CENPV AMOTL2 EFHD1 MFAP3L PRDX1 LRP8
SLC5A3 RGS1 GPX3 RUBCNL ZNF384 TECR ZMYM3 PSMB4 RBM11 GFPT2 VANGL2 TUBB2B KCTD20 AKR1A1 SPC24 MSH6 ETV5 M6PR PXMP2 DHRS3 ATF5 CCSAP G3BP2 PKNOX2 PHB2
ACTA2 COL9A3 EFR3A HOXB2 PCYOX1L PPP2R3B GDPD5 LMBR1 S100B LMNB1 RANBP1 PFKL PAG1 LSM11 EXOC8 MLANA PLA1A ENC1 CDC23 COL2A1 SPRY4 TSPAN7 ING3 TRAP1 PGRMC1
SLC19A1 ATP6V1B2 APOE IREB2 RHOD SEC13 PABPC1 PIK3R3 ORC6 SUMO2 RARB LRRN4CL GPC4 NTN1 EIF2S2 NFATC4 CRYL1 SNTB1 DHRSX TPM2 COL15A1 YARS2 PLTP ARMC1 PAPLN
C21orf91 CNN3 NDUFV1 THEM4 SLC40A1 HDAC3 KANK1 HHEX TMEM255A ZNF595 ACSL1 PPP1CA NEK8 KIRREL1 GLB1L PRC1 SCML4 PLK2 GAL3ST4 ZNF518A MTSS1 PI15 PRMT2 ZNF367 PAQR8
TYMS ID1 EDNRB SLAMF7 ZFP36L1 UHRF1 MCM3 RRP1B PHF20 MAPRE1 MCF2L NMNAT1 SEC22B NDUFV3 CDC45 LIMK2 EIF3C TCEAL6 ZNF689 TSPAN14 ZNF429 BFSP2 ADAT1 PRKAR1B PNMA8A
MATN2 MEF2A ETV4 MACROH2A1 GINS2 BHLHE40 AKIRIN1 COL6A1 MAGED1 SAMM50 DTL RGS20 STAG3 LRRC28 MICOS10-NBL1 MCM4 TUBB CTNNBIP1 OSTC ANGPT2 MCCC2 ATP6V1H FASN NUP210 PDXK
PAFAH1B3 PANK3 P3H3 SNAI1 LSAMP PSMG1 FDFT1 ERGIC1 TTI1 CTSF TTPAL PRIMA1 ADIPOR2 ST6GAL1 TMPO TRIB1 OPLAH KIAA1755 MOXD1 TMEM109 ATAD2 PARP1 PPFIBP1 CCNB1 MRPL11
ASRGL1 SIL1 SKIC8 ARHGDIB SOAT2 FOXM1 CPNE1 NSG1 CDC42BPG TP53INP1 SLC25A4 NEURL1B GINS4 COTL1 ZNF100 C1S LRP3 MYBL2 JRK ZNF362 RAB1B STK10 USP51 CERK ST8SIA1
NUCKS1 FKBP10 DUS1L GATD3 KIF20B SYTL2 CHSY3 MPHOSPH6 P2RX7 TRO CDKN2C RCAN1 SLC24A5 IGF2BP1 FAM174B GNG7 MOK NALF2 DCT SV2A CTHRC1 C1orf21 TRPV2 CDC6 SNRPB2
GTSE1 STXBP6 U2AF1 SLC22A17 POGLUT3 DHCR24 HSPA2 WASHC5 NFYA ADARB1 GAPDH CDH15 PRDX5 TUBB4A WFDC1 SEPTIN11 BAAT HLA-B SLC25A5 POLR3G NOP2 FAM149A LARP6 KLHL42 H2AZ1
CNTNAP1 GPT2 KDELR3 SMOX H2AZ2 GYG2 UBE2T CCND1 HOXB7 P3H2 RNF128 TACC3 CRYAB EXO1 FZD6 SLC18B1 PHGDH ERGIC2 DDR2 CDC20 ADI1 PCLAF EPS8 GRK2 ULK2
AARS2 RCC2 CPXM2 POLR2K DGAT1 RHOQ TMTC1 GSTP1 HPGD

Set: GSE213588 10 V 1 TRAMETINIB HUMAN
Study: GSE213588
